GPS2
Homo sapiens, Harmonizome dataset CM4AI KOLF21J CRISPRi Gene Perturbation Atlas

G protein pathway suppressor 2. This gene encodes a protein involved in G protein-mitogen-activated protein kinase (MAPK) signaling cascades. When overexpressed in mammalian cells, this gene could potently suppress a RAS- and MAPK-mediated signal and interfere with JNK activity, suggesting that the function of this gene may be signal repression. The encoded protein is an integral subunit of the NCOR1-HDAC3 (nuclear receptor corepressor 1-histone deacetylase 3) complex, and it was shown that the complex inhibits JNK activation through this subunit and thus could potentially provide an alternative mechanism for hormone-mediated antagonism of AP1 (activator protein 1) function. [provided by RefSeq, Jul 2008] (NCBI Entrez Gene Database, 2874)

Set type: gene perturbation
Association: gene-gene perturbation associations by differential expression of gene A following perturbation of gene B
Measurement: gene expression by RNA-seq

Increased expression (278):
CSRP3 SKOR2 WT1 AADACL3 KCNJ9 MBD3L3 OLIG1 SSMEM1 NFAM1 PGAP3 MYOM2 SLC23A1 C11orf87 OR10A6 IL5RA GRXCR2 TNFRSF13B FGF21 ASB15 ENTHD1 CELF3 RSPH6A PRICKLE4 TRIM17 MUC6
EPPIN DGAT2L6 HUWE1 FAM221B SUSD2 ADH6 LGALS4 TMC2 ATP1A4 SP6 TPPP RNF39 LOC105378220 PRR29 STAP1 ANK2 PCDHGA11 OXT MUC20 HBZ BIRC3 AVPR2 TMEM217 RGPD4 RGPD1
KCNE2 CRX CPB2 FABP12 GNG13 LRRIQ4 COL15A1 HRG INHBC SMIM32 ZG16 OR2T8 FRG2C TMPRSS7 TMEM40 ASB5 RDH8 GATA1 GATA3 SLC22A8 FAM107A PRG4 TYROBP ST6GALNAC2 HPS6
FAM240C LRRC8C-DT C8orf90 SMIM45 SMIM35 CFAP206 PCARE MTSS2 GMCL2 EIF2S3B MT3 MCHR1 GPR84 ZAR1L CBLN3 HPR DSG1 CCR6 TRIM63 ELAVL4 DNMT3B FPR1 NRN1 KLHL35 HLX
PTMA HAPLN2 NHLRC1 TPTE TAS1R1 ARHGAP15 GTSF1 SBSN S100G RNF24 ESR1 SLC9A2 MIP MIA REC114 MYH13 ABCC9 RORC KLF2 SLC7A9 SLC32A1 WFDC9 NPFFR1 SPATA4 MAB21L3
GABRR1 PCDHGA7 LMOD3 BCO1 RESP18 C11orf91 NPIPB15 GAL3ST2 ACOX2 SPZ1 LRRC46 TMEM132D RGS11 DKK4 TNR FTH1 GPR119 ALOXE3 MEIS1 CASQ2 CCNA1 PLA2G5 TTC22 STRC SLC18A1
SNAP91 VMO1 SIDT1 ERVV-2 CAPSL EEF1A1 AEBP2 SLC22A24 KLK5 UTS2R SLC17A8 KBTBD7 SIGLEC15 SLC36A3 PRSS38 CD24 ART1 FOSB GRAPL ZPLD1 GH2 FRMPD2 DEFB134 GLT6D1 AP4M1
GPBAR1 COL22A1 LCP2 ITPKA LAMP3 TMEM156 SLC28A1 TRPM8 ARGFX FCAR LST1 IL31 TBC1D26 PRDX1 CLEC2B NLRP13 ASCL3 ZNF396 CEACAM20 NAT10 LCA5L CTNNB1 EIF4EBP2 NRARP HMGA1
SUMO2 HIKESHI ZNF519 TRIP13 ZNF547 TMEFF1 GRHL3 NOMO3 KDM2B PHOSPHO2-KLHL23 AMFR CNBP CDKL1 GPRASP3 PDCD1 SAMD15 ZNF417 CHURC1 SEC24A GRPR UPF2 ACOT13 PELP1 RERG BIN3
LARGE1 CCDC148 TRPC1 CTSV CELF5 ACYP2 PPP2R2D MAP7 POU2F2 SLC10A3 KANK3 STC2 ZMIZ1 SIGLEC10 GABRB3 NACA HSP90B1 CACNA2D3 NARS1 GARNL3 PEMT KCNMB2 PODXL HS3ST4 ATP5MC2
MMP25 ZNF664 MITF TAX1BP1 PCID2 CPD UNC80 ILF3 CAPRIN2 GSKIP RAD9A TAF4 B3GAT3 PITPNC1 ZNF83 ZBTB46 ZNF174 NBPF10 LRRC49 PSME3 POLR3E ZGRF1 GPT2 FUT8 TRIM38
SHANK2 F2R BFAR

Decreased expression (133):
BMP4, UBC, MST1, SCN3B, SHOX, CYTIP, DNAJC24, DCAF12L2, NCR3LG1, TRPA1, SRI, SSC4D, AMIGO1, PIK3R6, TICAM1, BTK, LONRF2, C8orf74, TMEM79, NR4A2, BAAT, RBP4, FXYD3, CCDC85B, FOXA2,
DCST1, NDUFA5, PAPSS1, C10orf67, KCNAB1, NHLRC4, CRISPLD2, DECR1, ANKRD53, LAT, NIBAN3, HSD11B1, SLC37A2, KASH5, LYSET, RBPJL, GDI1, GPR146, MTM1, DCX, PROC, CSAG3, PTDSS2, DGCR8, PTGR1,
SCARF2, CD70, C11orf16, LMO7, INSIG1, BTN1A1, GPC6, XK, SPMIP2, PKLR, SMCO2, PCDHB4, GPS2, GSE1, FADS2, ZNF425, GPBP1L1, CDC73, WFDC2, BCL11A, ZDHHC5, GMCL1, PDCD7, PPP1R2, DGKQ,
GNAI2, GPR3, CRYBB1, ABHD4, SLAIN1, DYNC2LI1, ZNF543, DCHS2, AMIGO2, COX18, IL17D, ZC3H7A, C7orf25, SENP6, ZBTB33, CRISPLD1, MUC4, GKAP1, H3C11, RNF19A, RAB17, DRC11, LEFTY1, RBMX2, DEF8,
ADAM15, SLC25A6, SYT12, STYX, MROH8, DNAH3, H4C2, EPHB4, THAP4, NDUFB1, TRIM46, ZNF491, DND1, AP3S2, TMEM63A, C5orf63, GGCX, MEGF8, GPHRA, SPARC, P4HA3, NFKBID, PLXNB2, RDH13, GNAS,
CAMSAP3, PTMS, TUBA1A, RAB4B, PSMD5, CEP68, PLAAT1, GNA13
